Organism: Homo sapiens
Source: Harmonizome dataset LINCS L1000 CMAP CRISPR Knockout Consensus Signatures
Set type: gene perturbation
Association: gene-gene associations by differential expression of gene A following perturbation of gene B
Measurement: gene expression by L1000 assay

Increased expression (249):
RPS4Y1 SYNGR3 CHEK2 RARRES1 SLC6A8 MMP12 ENO2 MAGEA3 NDN SORBS1 ANO10 EIF1AY KDM5D IFRD2 LTF CHI3L1 PLA2G2A GGH PKIA FGF13 MMP9 SCD CLCA1 ACAT2 OLFM1
LYZ USP7 PLTP KRT13 STOM NELL2 ACOT7 CA2 NTS ASNS STEAP1 OCRL FABP1 FCGBP TMEM47 PGD SLC22A4 MAGEA12 CD40 RTN1 TMEM158 KLRB1 UAP1 SLC16A1 LAMA4
FABP4 ARG2 TAL1 NRN1 DEFA5 TCIM LEF1 SYNM MEOX2 CD2 HSD11B1 NETO2 PLP1 BCL11B HMBS ID3 SPARC SELENBP1 PRDX2 GAP43 GALNT12 HMMR MUC2 ADAMDEC1 PRKD3
TNC NME4 CETN2 PRKCA FKBP11 KRT20 NEFH PTTG1 CHI3L2 UCHL1 MNDA DLGAP5 HAUS4 IFI16 SOD2 CXCL6 TM6SF1 DCXR APOO LXN DHRS11 TSPYL5 PLBD1 IL33 FABP6
MLF1 ADH1C OLFM4 SLC4A1 TCEAL2 PLN HMGB2 BIRC5 SMC2 DDX3Y ELOVL6 TPX2 UGT2B17 TMX4 MMP3 TFF3 MRPS16 GINS1 DUT CCNA2 PMP2 PRKACB C1orf54 GCH1 SUB1
H2AX ACKR3 ASH2L DHRS3 S100B SOX11 SRGN PBX1 MAGEA4 ROBO1 NMT2 VOPP1 PSRC1 SUCLG2 MYRIP RNASEH2A PRKAR2B CDC14B IRAK3 TCN1 RETREG1 AKAP7 ID1 LGALS13 INSIG1
CHRDL1 MLH1 CNTNAP2 CXCL9 ATP1A2 GZMK PTK2 MACIR MT1M TNFAIP3 GSAP CLCA4 TMEM38B PTBP3 NEK2 MEP1A DEFA6 POLE2 RBM38 CFD PTGER3 PAFAH1B3 SLC4A4 CD99 MDK
DMD TAC1 ACTG2 ATP6V0E2 PCK2 SI ITM2C SEPHS1 NLGN4X UNC119B FADS1 FECH ITM2A OIP5 DCHS1 CNOT4 FN1 RCN2 SST HP ANXA6 RUVBL1 SERPINF1 EIF4EBP1 SELE
TFF1 CCNB1 GLUL MCM5 PLOD2 FHL1 UBE2S GRIA2 COCH KIF20A TMEM231 L1TD1 NHS FOXG1 PLEKHB1 ADGRL4 SLC2A3 NCAPH LEPR CPE NUSAP1 CD59 KIF15 TENT5C CDCA3
SLC2A5 CHST2 EOGT HAUS7 GPI TBC1D1 NNMT TFDP1 HADHA ISCA1 G0S2 ABCA8 SNX10 GZMA SLC30A5 STOML2 PDE4B IL7R DDX11 FBL BCAP31 THYN1 ADCY3 IFT52

Decreased expression (249):
SCGB1D2, IFIT1, TACSTD2, XIC, ZDHHC6, IFI6, ISG15, SERPINB2, MX1, PEG10, IFI44L, GAPDH, PLAAT3, DKK1, SCGB2A1, PLXNB2, SLPI, CST6, IFI27, HOPX, IFIT3, CTBP2, AMIGO2, IFI44, IER5,
SERPINA5, MGLL, KLK10, PERP, H2BC5, VTCN1, KLK5, KLK7, LAMP5, CTSA, NXN, SLC34A2, DSP, SCGB2A2, ARHGAP29, GPRC5A, ANXA4, KRT17, MYOF, SIRT3, DAPK1, PPL, SWAP70, OAS3, CRABP2,
H2AC6, SFN, SFTPB, ADCY9, TM4SF1, IRF7, MET, SNX11, SPINK2, PLK2, TNFSF10, RSAD2, H2BC12, DNAJC12, HSPA1A, FOLR1, CASP2, MAP7, BIK, NVL, PLEKHM1, HERC6, KRT7, VNN1, BST2,
DAB2, KRT23, ZBED2, AMOTL2, KLK11, GGT1, WT1, CASP10, IRS1, KRT14, C21orf91, NAV2, TTC39A, GLS, DDAH1, VAMP8, GADD45A, CCNG2, PRSS8, EGR1, SOX4, S100A11, RHOD, CDKN1A, MMP7,
CTSD, GSTP1, SAMD9, HPGD, CHST15, GGTLC1, CLDN4, SFTPA2, LGALS3, SFRP4, RFTN1, MLPH, OAS2, HMOX1, PHLDA2, HDAC9, INHBB, NPR3, INAVA, TENT5A, KAZN, MVP, AHR, LAT2, TIMM22,
SLC16A6, NFATC3, ZMAT3, KLF6, ENAH, DPP4, PLAAT4, IPO13, SFTPC, JUP, SULT1C2, BTG2, DEPTOR, WWC1, TFPI2, ABLIM1, HNMT, FHL2, DEGS1, QPRT, CXCL14, ECM1, ADGRF5, CPB1, EZR,
RNASE1, MAMLD1, RBM47, IGLL1, TNFSF4, CITED2, HPSE, PTK2B, APOD, IRF9, ACTN4, EPS8L2, EXT1, RAB9A, LY6E, PDZK1IP1, TUFT1, HSPA6, DUSP5, ARHGEF18, FLRT3, CLDN3, AKR1C3, SCEL, PDGFD,
GPNMB, DAAM1, ARHGEF7, ALCAM, BAZ2B, HPN, CRCT1, PRG2, MEIS1, MN1, TNS3, DOHH, KRT16, TNFRSF12A, PAPSS2, LGALS3BP, MTUS1, SMYD3, STK26, DNAJB2, ATP6V0E1, DUSP4, AREG, INPPL1, PRSS23,
SLC75A1, ESR1, RASSF2, LMNA, TPSAB1, RRAGC, HIP1, ST6GALNAC5, IGF1R, GATA6, RABGGTB, IL18, BTK, CYP17A1, RTP4, THBS1, MAP2, CCN2, AGAP1, ELF3, MX2, TYMP, UBE2L6, PLXNC1, HTRA1,
IFIH1, PXDC1, PDLIM2, EFHD1, SYT17, EPCAM, CRYAB, CLIC3, NEAT1, LGR4, CTSV, MGRN1, DYNLL1, PELI1, PODXL, TIMP1, ZDHHC11, INPP4B, WDR26, RPS27L, IFIT5, CDH11, BTG1, DUSP10

Gene set: SMCO4
single-pass membrane protein with coiled-coil domains 4.  (NCBI Entrez Gene Database, 56935)
Link: https://ncbi.nlm.nih.gov/gene/56935
